A549 TUCIDINOSTAT 100NM 72H
Homo sapiens, Enrichr library Sciplex Drug Perturbation Signatures 2025

Set type: genes differentially expressed after treatment with a drug or compound
Resource: https://jaspar.elixir.no/

Up-regulated or higher (500):
CST3 UBE2Z TFPI GCNT3 SOX4 SLC7A11 PIGB TMF1 TNRC18 FBXO32 FGB SLC38A2 PPP1R21 TPD52L1 NR4A2 GPR157 TDG LIMA1 RAPH1 PDE4D HSPA9 BTBD16 WAPL AVPI1 SEPTIN6
MAP3K1 UBR2 NBEA RPS7 NCOA7 ARF4 ZNF609 BICC1 PPP2R1A LRBA LINGO2 RPH3AL LPGAT1 REV3L H2AC6 GLI2 RHPN2 ANKRD27 DGKH USP34 RBMS2 SETD5 NHS GRAMD1A SHLD1
AKAP13 AUTS2 ATP2B1 JAZF1 ZMAT4 TPM4 CSNK1D FBXW7 SOAT1 SND1 NR6A1 RBPMS ATXN1 C2CD5 PPP4R3A DENND11 CRK SYTL2 NCKAP5 RERE AGPAT3 CHGB FER MPRIP SH3PXD2B
MAP7D3 LRMDA TMTC2 STAM2 FSTL4 FAM177A1 PAFAH1B1 SLC38A1 ANKMY2 POLR1A ABCC3 SSR3 CEP290 INVS LMCD1 TMED10 PDE8A FOSL1 PBX1 TCAF1 UBR3 ZMYND8 SEC23A DUSP16 COL4A5
CTNNB1 ARHGAP12 TANC1 MAML3 RNF43 KCNT2 MYO9A AVL9 BAIAP2L1 PLOD2 RPL15 GRIN2D LARP1B BMPR1B MAML2 TMC5 FHIT ZFHX3 FAF2 MTSS1 SERINC5 ARHGAP32 ADD3 NT5C3A DCP1A
IER3 TMEM41B TPT1 ELOF1 TVP23B NOVA1 DUSP5 RUFY2 ENSA TNS3 FOXO1 APTX WDR35 DNAH5 NECTIN3 SQSTM1 SMAD2 FOCAD DSPP ADNP TANC2 MYADM UACA ACBD3 PACS1
MTCL1 INPP4B CLDN2 GFPT1 ETNK1 DCBLD1 NBEAL1 SIL1 ARHGAP26 TRERF1 PLA2G4A MMAB NR1D2 ABHD2 ABCC4 FN1 INSR KLF7 LAMB3 PMEPA1 TTC17 HPGD NFIA PRAG1 HNRNPLL
USP9Y CACNA1D AOPEP MATN2 PDLIM5 USP9X PON3 FAM107B PTRH2 ZNF280D ATP2C1 SRGAP1 WWC1 MIDEAS RAB1A YWHAZ JDP2 NCOA3 KIF13B HIP1 SLC23A1 MYO6 XRN1 TAOK3 IGFBP3
EIF4B MBNL1 DSCAML1 RBM6 POFUT1 MUC13 TNS4 SENP6 USP32 ITGB5 SLC2A3 EHMT1 UBE2H FGD6 FNDC3B ATRX HSD17B11 EDEM3 RPS6 SRSF4 CLSTN1 BABAM2 ATP8B1 RPS5 ZC3H12C
PTPN12 TPD52 SRP54 PON1 NEMF KIFC3 ST3GAL1 CD99L2 TXNRD3 RIOK3 SOS2 CRLS1 PITPNA USP3 CLMN TMOD3 CALD1 SEC11A EPS8 RPL18 HLCS BTG1 PHLDB2 NEDD9 AGR2
NCOA1 FARP2 RSRP1 TRIO MORF4L2 ABCD3 MCTP1 CFAP44 EIF1 CNKSR3 PON2 DOCK9 NEK9 PDE4B LGR4 EPHA2 ACYP2 SLC22A3 RAI14 LDLRAD4 IL18 DYNC2I1 DGKD GNAQ CA12
PITPNC1 ARHGEF28 GRID1 MUC5B PRPSAP1 TFCP2 RORA ANK3 MON2 GRN SMOC1 NUDT19 TTC28 LOC102724023 UNC13A PPA2 ZBTB20 NUFIP2 GALNT10 HSP90B1 SMIM14 MAP3K5 SNAP25 PRICKLE2 TRAM1
ACTG1 PTK2 HM13 MACROD2 EIF4G3 MGAT5 CFDP1 CYB5D2 PAPPA USP36 PDK4 TRIM5 TM9SF3 RICTOR DPP7 PIAS1 P2RX4 PGK1 MTA3 ACSL3 EPC1 AKAP6 PCNX2 COX6C NT5C2
CEACAM6 CCDC57 PLCB1 CLEC16A NRG1 WDR72 TRIM27 ITGA2 EHBP1 PPP2R2A RBM39 ANKRD44 GOLM1 ZHX2 ARHGAP18 MUC5AC MCU PPP5C FA2H DNMT3A CATSPERB CTBP2 FAM114A1 PPARG FGD4
SEC24A ATP5F1D LITAF VPS13C ZFP36L1 SUCO NR4A1 TRA2A ZNRF1 FNDC3A IGSF1 FRK ESYT2 GPD2 CYP24A1 PARD3 ZNF207 RIN2 FOXP1 ERC2 GOLGA4 VPS54 RARRES1 PLAUR ACSL4
BCAS1 ABLIM1 RNF19A ITGB1 LGALS3BP MAP2K7 CEMIP2 PDXDC1 EML2 PTPRN2 KCNK6 TGFBI EBF4 IQCB1 GDA SETBP1 SLC2A13 GAB2 CNTNAP3 LASP1 DENND4A NLK ERRFI1 SH3D19 ARFGAP3
GPRC5A ATP6V0A1 ATM MARCHF6 AKT3 CCDC146 TOP6BL TP63 PTPRK TNFSF15 MSI2 ALDH3A2 IFNAR2 FILIP1 PTBP3 ITGB4 FCHO2 DOCK4 COP1 ZNF644 MKLN1 TMEM184B HIF1A TESC DENND4C
PRKCA USP53 GOLM2 LAMTOR1 SUPT5H RPL18A AGO3 TBC1D8 MACF1 ERO1B NR5A2 COL4A3 ATRN BBS9 POLR2A UNC5D ENAH TIPARP RASAL2 PSD3 PKN1 STXBP5 FAM13B ARB2A ARHGEF2
PLD5 SLC16A4 SIDT1 LIMCH1 ZCCHC7 KDM5B CARD8 CYB5B PCED1B ZKSCAN1 SLC25A21 KANK1 VPS53 STK24 WSB1 RAB3B TAOK1 AXL PDE1C WIPF1 ATP6V1A MAGI2 ZNF277 CSTPP1 FCGBP
EML4 SNRNP70 PTGR1 DOP1B LRRFIP2 THRB MRPL13 PRKCSH LANCL1 AGFG1 PAPSS2 CALU GPCPD1 RNF145 CAPZB NFAT5 SVIL PRSS3 TBL1XR1 CP NSFL1C TM4SF4 FOXJ3 SEC24D ELL2

Down-regulated or lower (500):
AARS1, ABCC2, ABHD12, ABI2, ACACA, ACTN1, ACTN4, ACTR2, ADAM10, ADPGK, AFG2A, AGAP1, AGPAT5, AHCYL2, AK1, AKR1B10, AKR1C3, ALDH1A1, ALDH3A1, AMOTL1, ANKIB1, ANKRD11, ANKS3, ANO6, ANP32A,
ANXA1, ANXA2, APP, ARFGEF1, ARHGAP35, ARID2, ARL15, ASAP1, ASH1L, ASPM, ASXL1, ATAD2, ATAD2B, ATAD5, ATL2, ATP1A4, ATP1B1, ATP1B3, ATP5MC1, ATP6V0E1, ATXN7L1, AUP1, B4GALT5, BARD1, BASP1,
BAZ1B, BAZ2B, BBX, BCAS3, BICD1, BIRC6, BLTP3B, BLVRB, BMPR2, BPTF, BRAF, BRCA1, BRD3, BRI3BP, BRIP1, BSG, C2CD3, CACNA2D1, CADM2, CAMKMT, CAMSAP2, CANX, CAPNS1, CAPRIN1, CASP8AP2,
CAVIN1, CBR4, CBX5, CCDC150, CCDC88A, CCND1, CCSER2, CCT3, CCT7, CDC42BPA, CDC42BPB, CDK12, CDK5RAP2, CDKAL1, CENPF, CENPN, CENPO, CENPP, CEP128, CEP350, CHCHD3, CHD8, CHD9, CLIP1, CLPTM1,
CLTC, CLU, CMC1, CMIP, CMSS1, CNNM1, CNOT4, CNPY2, COX8A, CPEB2, CPLANE1, CPLX2, CREBBP, CRYBG3, CSE1L, CTCF, CTSA, CYBA, CYP4F3, DCAF7, DCBLD2, DDX18, DDX46, DDX52, DENND1A,
DHDDS, DHX57, DIS3L, DMXL1, DNM1L, DNMT1, DNPEP, DOCK5, DROSHA, DST, DSTN, EEA1, EFNA5, EGLN1, EIF2AK2, EIF3A, EIF4G1, EIF5AL1, ELOVL6, EMC10, EMSY, ENO1, EP300, EPHX1, ERMP1,
EZH2, FADS2, FAF1, FAM168A, FANCA, FANCC, FANCI, FBXL5, FBXO17, FLNA, FLNB, FTH1, FTL, FUS, GALNS, GAPDH, GAREM1, GARRE1, GART, GATAD2B, GCLM, GFM1, GINS1, GLYR1, GMDS,
GNA11, GNPDA1, GPC6, GPR39, GPX2, GRB2, GSK3B, H1-10, HACD2, HACD3, HADHA, HAUS6, HAVCR1, HDAC4, HDLBP, HECTD1, HELLS, HIPK2, HIPK3, HNRNPC, HNRNPR, HNRNPU, HNRNPUL1, HP1BP3, HSDL2,
HSP90AA1, HSPA8, HSPG2, HUWE1, IARS1, IKBKB, IMMP2L, INTS2, INTS7, IQGAP1, IRF3, ITPR2, JMJD1C, KANSL1, KDELR1, KDM2A, KIF13A, KIF18A, KIF21A, KIF4A, KNTC1, KPNA6, KPNB1, KRT18, KRT7,
KRT8, KRT81, KSR1, KTN1, LAMA5, LAMB1, LARP1, LARP4B, LARS1, LDHA, LDLRAD3, LIN9, LOC112694756, LPCAT3, LRIF1, LRIG1, LRP8, LRPPRC, LSM14A, MAP3K20, MAP3K21, MASTL, MBD5, MBNL2, MBTD1,
MCM4, MCM8, MDFIC, MED13, MELK, METTL16, MGST1, MISP, MKI67, MLPH, MMS22L, MORC4, MOSMO, MSRB3, MTCL2, MTDH, MTUS1, MUSK, MVP, MYL6, MYO10, MYO1B, MYO9B, MYOF, NAA25,
NAP1L1, NAP1L4, NCAPG2, NCOR1, NDUFS1, NEDD4, NEO1, NFX1, NHSL1, NOL10, NOTCH3, NPAS2, NPLOC4, NQO1, NR3C1, NRBP1, NRCAM, NRIP1, NSD2, NSMCE2, NUCKS1, NUP155, NUP98, OPHN1, OSBPL8,
P4HB, PA2G4, PARPBP, PCDH9, PCGF6, PCNA, PCYOX1, PDE10A, PDE3A, PDIA6, PDS5A, PEAK1, PER2, PEX14, PFN1, PHACTR4, PHGDH, PHIP, PIP4K2A, PKM, PLEC, PLIN4, PNPT1, POC1B, POLA1,
POLK, POTEF, PPIB, PPP2CB, PRIM2, PRKDC, PRMT3, PRPF8, PRRC2B, PRRC2C, PSMA3, PSMA4, PSMB7, PSMD1, PSMD14, PSMD3, PSME3IP1, PSPH, PTGES2, PTMS, PTPN4, PTPRA, PTPRJ, PUS7, QSER1,
R3HDM1, RAB10, RABEP1, RABL6, RAD51B, RBBP7, RBFOX3, RBM15, RBM25, RECQL, RFX7, RHOBTB1, RNASE12, RNF111, RNF213, RNGTT, ROCK2, RPAP2, RPL19, RPL23, RPL8, RPN2, RPS19, RPS3, RRAS2,
RSL1D1, RTN4, RUVBL2, RYBP, S100A11, S100A6, SAE1, SBF2, SCAF11, SCAPER, SCD, SCFD2, SCN9A, SCYL2, SEMA3C, SEPTIN7, SEPTIN9, SESN1, SETD2, SF3B1, SGO2, SH3PXD2A, SHANK2, SIK3, SIN3A,
SIPA1L3, SLC16A5, SLC2A1, SLC38A6, SLC39A10, SLC39A11, SLC3A2, SLC45A4, SLC7A5, SLTM, SMG1, SMG6, SMIM44, SNRPB, SNTB2, SNW1, SNX6, SPIDR, SPPL2A, SPTBN1, SRGAP2, SRPK2, SRRM1, SSH2, STAT3,
STK32B, STK38, STRN3, SUMF1, SYNE2, TANGO6, TBC1D5, TCF12, TCF7L2, TCOF1, TEAD1, TFAP2A, TGOLN2, THOC2, THRAP3, THSD4, THSD7A, TICRR, TJP1, TKT, TMEM131, TMPO, TMTC3, TNKS2, TNPO1,
TOB1, TOP2A, TOPBP1, TOR1AIP2, TPM3, TPR, TRAPPC10, TRAPPC9, TRIM28, TRIM37, TRIP12, TRPM7, TUBA1B, TUBB, TUBD1, TUFM, TXNDC12, TXNRD1, UBA2, UBE2E2, UBE2G1, UBL4A, UBR4, UBTF, UCK2,
UGDH, UGGT1, UIMC1, UNC93B1, USP14, USP22, USP37, UTP4, UTP6, VPS35L, VPS72, VRK1, WDR43, WNK1, WWOX, WWTR1, XPO1, XRCC5, XRCC6, YWHAE, ZC3HAV1, ZDHHC17, ZNF124, ZNF562, ZRANB3
